Organism: Homo sapiens
Source: Enrichr library L1000 Kinase and GPCR Perturbations
Set type: genes differentially expressed after knockdown, knockout, mutation or overexpression of the named gene
Resource: https://clue.io/

Up-regulated or higher (300):
SP2, C3orf36, XPNPEP1, ANO10, CSTA, TMEM120B, ABCB11, CCKAR, NRP2, PAQR5, PGRMC2, EZH1, H4C11, IGHG1, PI4KA, PIBF1, ADRA1D, FUT5, PTCH2, ESD, DMWD, ZNF426, GPR176, SPAG11A, DTWD1,
TRBC2, CCDC70, ACO2, IFT140, DROSHA, PTENP1, ZFTRAF1, PRR14, LENEP, OR3A2, COL3A1, FCGR1A, ZNHIT6, DAPK2, UNKL, H3C11, PHTF1, RRP12, PLEKHH3, EPO, SPTBN4, CAND2, PTPN13, RBM12B-AS1, ITGB6,
TUBA8, WWC1, RANGAP1, GMEB2, HEATR1, VPS50, MANBA, RUNX2, NHLH2, DIPK2B, RMDN3, KRT9, MT1G, TRIM29, TFDP3, SDK2, SLC66A3, COX15, IL10RB, DBP, DELEC1, FECH, FANCA, GLP1R, GCK,
SCD, PPP1R2C, PRKN, ABCB7, IL17RC, LAMB4, PCNX4, TEX28, CCDC57, TRPM8, PRY, PGBD5, ABCB4, WASF2, S1PR5, APBA1, ITGB1, PNMA2, CDC16, CSNK1G1, PAGE4, C1orf35, MCHR1, LHX3, CELSR3,
PDK3, DNASE2B, NDRG2, WIZ, CRYBA2, SCAI, TIMM23, ANGPTL8, GOSR2, SOX14, TAS2R7, SNED1, CLDN6, PTCD1, SLC19A1, UTF1, TMEM127, GSK3A, CNOT4, SYNGR4, PTEN, CCR7, PTPRB, KLK14, TM9SF3,
CCDC28A, P2RY1, TTC3, CACNA1S, ZNF778, MDH2, EVI5, VAC14, BLOC1S1, MAP4K3, ZSCAN5A, CEP164, METTL4, ETAA1, KCNQ4, CARTPT, PRDX2, SCN3B, HTR4, HLA-DQB2, GH1, ADGRV1, PCDHGA11, PCDHA2, ENTPD2,
BCAT2, SCRN3, PDCD11, KRTAP5-8, TUB, MTRF1L, MS4A2, VPS35L, VPS54, BTBD7, TNFRSF10D, AQR, CACNA1B, MECR, IFT57, MMP15, E2F1, ZNF276, PFKFB1, PPIP5K2, HTR7P1, TUBB7P, C1orf115, KSR1, SEMA6C,
ITFG1, NCR2, PRDM11, TSPAN2, ALX4, MCF2L2, FAM86C1P, GPM6A, H2AC18, RAP2B, POU3F4, SYN2, GNAT3, RUVBL1, CIRSR, STEAP1, KEL, CIITA, KLF8, HDAC2, SLC18A3, FGF18, HNRNPU, H2BC15, CCNC,
RBM19, INE1, SQSTM1, SP3P, COL11A2, AFDN, DHX57, SREBF2, PNPO, ATP6V0A1, EGLN3, RPS5, ATP6V0A2, AMELX, LOC100130741, BAG4, ZNF211, RINT1, NPY6RP, THTPA, PCDHGB6, PSEN2, SLC4A10, NME6, YBX3,
NTRK1, SASH3, CEP72, FOCAD, PNLIPRP2, METTL16, MLXIP, FGF6, PTPN21, CTSD, RASGRP2, CROCC, KCNH4, CELF3, TRPC5, MUSK, FGF21, RHEB, SLC12A4, NDST1, OPTN, OPRM1, SCIN, RARS2, MYO1B,
RBP3, RET, HRH3, ZSCAN12, PPP2R5D, SLC1A4, GOLGA1, SLC4A1, CPLX2, RBPJL, EPN1, DYSF, RAX, PPFIA1, TLX2, ST6GALNAC5, ASMTL-AS1, FSHB, PPIEL, GTF3C5, FASTKD2, GJB5, TALDO1, RFC1, ZCCHC10,
RBM26, PCDHA5, TUBGCP5, LOC100131825, PRO2012, TBL3, IL12A, GUCY2F, WNT1, HROB, MYO1A, NAGA, PAK5, CEP43, TCOF1, DCTN2, STAU1, LOC79015, DDI2, LCK, UTP14C, ZDHHC4, ZNF446, SPTBN2, TMEM59L

Down-regulated or lower (300):
ABCB6, ABCC5, ABR, ACADVL, ACOT8, ADAMTS6, ADGRB3, ADRB2, AFM, AGAP2, AGBL3, AIPL1, ALG8, ANKRD12, AP4E1, APBA2, ARHGAP26, ARMCX4, ARSB, ARTN, ASAH1, ASCL1, ATRNL1, ATXN3, ATXN8OS,
B3GALT5, BAHD1, BTC, C14ORF56, C19orf73, C1orf21, C1QTNF1, C9, CALML3, CARF, CASP9, CATSPERZ, CCDC121, CCDC177, CDH10, CEBPE, CELP, CHD5, CILP, CLASP2, CLDN14, CLOCK, CNGB1, COLEC10, COPS7A,
CORO7, CRP, CRYGA, CSRNP2, CTNNB1, CXCR1, DEF6, DEFB126, DELE1, DENND6B, DENR, DERL1, DIAPH3, DNAH9, DRC3, DVL1, ECEL1, EFHC2, EIF2B5, EMC6, ERI3, F2RL2, FAM131A, FAM131B, FAM13C,
FAM76A, FBXL2, FBXO4, FBXO5, FER1L4, FOXE1, FOXN1, FOXP3, FRAS1, FSTL4, FUCA1, FZD9, GABARAPL3, GAP43, GAPVD1, GAS7, GCNT4, GFRA1, GML, GNL2, GP5, GPATCH4, GPR17, GPX5, GRK4,
GUCA1A, GUCA1B, H2AZ1, H4C1, HAO1, HAUS2, HBEGF, HNRNPA3P1, HNRNPL, HPCA, HRH4, HSP90B1, HTR1B, HUS1, IFNA1, IFNA10, IFNA17, IFNA5, IFNA8, IL12RB1, IL2, ILRUN, INTS6, ITGA2, IZUMO4,
KCNAB3, KCNJ1, KIAA0040, KIR2DS3, KLF12, KRT12, KRT33A, KRTAP9-9, LARGE1, LCAT, LCN1, LOC100130354, LOC100131298, LOC100272228, LOC100507619, LOC441601, LOC728855, LPAR3, LTBR, LYN, MAGEC2, MAP3K6, MAPKAPK3, MATCAP2, MBNL3,
MC5R, MED4, MERTK, MFAP3, MFAP3L, MFSD11, MGC2889, MLLT11, MMP16, MNAT1, MORC1, MRPS10, MS4A5, MSC, MTUS2, MYEF2, MYO10, MYOZ2, NCAPG2, NCKAP1L, NDUFS1, NELL1, NIPBL, NISCH, NOL9,
NPHS1, NRGN, NRSN2, NRXN2, NSMAF, NSUN6, NTM, NUDT7, NXPH4, NYNRIN, OR10H3, OR2J2, OR2S2, OR2W1, OR3A1, OR6A2, OR7E87P, PARVB, PCDHB8, PCDHGB5, PCYT1A, PDE3B, PDSS2, PEX5L, PF4V1,
PKD1, PKDREJ, PLEKHA5, PMS2P1, PMS2P3, POFUT2, POLR2J, POP1, POU4F2, PPARA, PRDM10, PRKAA2, PRLH, PROX1, PRRG2, PSMC2, PTPRA, PTPRJ, PTTG2, PURG, PYGM, RAD9A, RASA2, RBM28, RELA,
RELN, RERE, RFX3, RLN1, RMND5B, RNF17, ROM1, RSPH14, SAMHD1, SAXO6, SAYSD1, SCAF11, SCN1B, SCN5A, SHOX, SIGLEC8, SIX5, SLA, SLC20A2, SLC26A10P, SLC34A1, SLC39A1, SLC5A12, SLC5A6, SLC6A6,
SLCO1B1, SMG7-AS1, SMIM2, SMPD1, SMYD2, SOX5, SPAG6, SPO11, SPP2, SPTLC2, SPTLC3, SRSF11, SSX7, STRN, SZRD1, TAS2R3, TBCCD1, TBCD, TES, TFAP2C, TFDP2, TIE1, TINAGL1, TLL2, TMEM248,
TNP1, TPI1, TRPM3, TTBK2, TTI2, TTPA, UBE2L3, UBN1, UBQLN4, UGGT1, UMOD, USP11, VPS26C, VPS8, YES1, ZBTB48, ZC3H4, ZFAND3, ZFP30, ZNF207, ZNF362, ZNF384, ZNF609, ZNF80, ZNHIT1

Set: CSNK1A1L knockdown 96h HCC515
